# K562 G007-LK 1ΜM 24H

Organism: Homo sapiens
Source: Enrichr library Sciplex Drug Perturbation Signatures 2025
Set type: genes differentially expressed after treatment with a drug or compound
Resource: https://jaspar.elixir.no/

Up-regulated or higher (500):
AARS1, ABCA3, ABCF2, ACSM3, ACSS2, ACTN1, ACTN4, ADAM10, ADAMTS6, ADGRV1, AHCTF1, AHI1, AK1, AKAP10, AKAP9, AKR1A1, ALDH1A2, ALKBH5, ANKRD11, ANKRD28, ANKS1A, ANXA7, AP1S2, AP3M1, APBA2,
APPBP2, ARAP3, ARFGAP3, ARFGEF1, ARHGAP18, ARHGAP28, ARHGAP5, ARID2, ARID4B, ARL6IP6, ARL8B, ARPP19, ASXL2, ATF5, ATF7IP2, ATG2A, ATP1B3, ATP5IF1, ATP6V0E1, ATXN7L1, AVL9, BCAS3, BCAT1, BCL2L13, BICD1,
BMP2K, BNIP3L, BRAF, BRIP1, BRME1, BTF3L4, CA12, CAMLG, CANX, CAP1, CCNI, CD3D, CD81, CDC42SE2, CDH12, CDK17, CDK6, CDKAL1, CENPP, CEP85, CEP85L, CFH, CFLAR, CHD4, CLASP2,
CLINT1, CLN8, CLYBL, CMC4, CNOT4, CNTRL, COG5, COMT, COX6A1, COX8A, CPEB1, CPNE3, CRADD, CREB5, CREG1, CSNK1A1, CTPS1, CTSS, CUX1, DCAF5, DCAF6, DCAF7, DCP1A, DDB2, DDI2,
DESI2, DGCR2, DHX32, DIAPH1, DIAPH3, DIP2B, DLG5, DNAAF9, DNAJA3, DNAJB14, DNAJC1, DOCK2, DPY19L4, DSCAM, DTNBP1, DYRK1A, E2F3, EEA1, EEF2, EIF2AK1, EIF2S2, EIF3B, ELF2, ELP4, ENSA,
EPAS1, EPB41L2, EPC1, EPC2, EPRS1, ERBIN, ERO1A, ERO1B, ERV3-1, ESYT2, EXOC6, FAF1, FAM178B, FAM193A, FAM76A, FBH1, FBXL13, FBXL17, FBXO11, FBXO42, FKBP5, FXYD5, GALNT15, GATAD1, GBE1,
GDE1, GDNF, GFPT1, GLG1, GLS2, GMEB1, GNE, GNGT1, GOLGB1, GOLM2, GOLPH3, GPATCH8, GPD2, GPR107, GRB2, GRIN2D, GTF2IRD1, H4C8, HBS1L, HDAC1, HDGF, HDLBP, HERC2, HIVEP1, HMG20A,
HNRNPA1, HNRNPA2B1, HNRNPUL1, HPCAL1, HSP90B1, HSPA5, HUWE1, IDE, IGF2BP3, IGFBP4, IKZF1, ILF3, INPP5B, INSIG1, IRF3, ITGA5, JUP, KARS1, KAT6A, KCNK5, KDM2A, KDM7A, KHDC1, KHSRP, KIF13A,
KIF2A, KIF5B, KLHL22, KMT2C, KMT2E, KNTC1, KPNA4, KPNA6, KRT19, KRT8, LAMP1, LAPTM4B, LDHA, LEPROT, LIMK2, LIN54, LMAN1, LOC112694756, LRBA, LRCH3, LRRC61, LSM7, LSR, LYST, MAN1A2,
MAP3K4, MAP4, MAP4K3, MAPK1, MAPKBP1, MARCHF6, MASTL, MAX, MBNL1, MBNL2, MBOAT7, MCCC1, MCF2L2, MECP2, MED24, MED27, MEF2C, MFGE8, MGAT5, MICOS13, MIGA1, MKLN1, MLEC, MMAB, MMADHC,
MOB3A, MRPS18B, MUSK, MYB, MYO18A, MYO18B, N4BP2L2, NAPG, NCOA1, NDUFA5, NEBL, NEK7, NFAT5, NLRP1, NMT1, NMU, NOC2L, NPEPPS, NR2C1, NSD3, NSMCE2, NUMB, NUP155, NUP160, NUP214,
NUP88, NUP98, OSBPL9, OTUD7B, P4HB, PA2G4, PABPC1, PANK3, PAPOLA, PARK7, PCGF6, PCM1, PCNP, PDIA3, PGK1, PHF14, PIK3C2A, PIK3CB, PIP4K2A, PITPNA, PKM, PLA2G12A, PLEKHM2, PNISR, POGZ,
POLE, POLR3A, POLR3G, POTEF, POU6F2, PPIL4, PPM1B, PPME1, PPP1R12B, PPP1R18, PPP1R9B, PRKCA, PRKDC, PRKRIP1, PRPF40B, PRRC2C, PSMB2, PSMD2, PSMD8, PTAR1, PTBP3, PTGES2, PTGES3, PTPN4, PTTG1IP,
PUM1, PYGB, R3HDM2, RAB12, RABEP2, RAD17, RAD51AP1, RAD51B, RALA, RAP1B, RARS1, RBBP4, RBL1, RC3H1, RERE, RFX3, RHEB, RINT1, RIOK3, RITA1, RLF, RNASE1, RNASE3, RNF114, RNF130,
RNF213, RNF215, RNF38, RPL32, RPL38, RPL5, RPL7, RPLP1, RPS6KA3, RPUSD3, RSL1D1, RSRP1, SAMD4B, SANBR, SEC16A, SEC24D, SEC31A, SELENOI, SEM1, SEPTIN6, SERBP1, SERPINB9, SERPINH1, SF3B2, SF3B3,
SFXN4, SLC10A7, SLC25A12, SLC25A13, SLC25A37, SLC2A3, SLC7A5, SLC9A8, SMARCC2, SMCHD1, SMG6, SMPD4, SMURF2, SND1, SNX1, SNX9, SON, SORCS1, SPAG9, SPIDR, SQSTM1, SRGAP2C, SRRM1, SRSF4, SSH2,
SSR2, STAT3, STAT5B, STEAP1B, STK24, STK38, STXBP5, SUGP1, SUPT3H, SYNJ2, TAF12, TAGLN2, TANGO6, TAOK1, TARS3, TASOR, TAX1BP1, TBC1D14, TBC1D19, TCF20, TENT4A, TENT4B, TGFB1, THOC2, THRAP3,
TICRR, TIMM23, TLK2, TM9SF4, TMBIM6, TMEM117, TMEM87B, TNFAIP8, TNRC6A, TOR1AIP2, TOR1B, TP53BP1, TP63, TPM4, TPP2, TPST2, TRA2A, TRAK2, TRAP1, TRIM65, TRMT61B, TRNT1, TRRAP, TSC1, TTC17,
TUT4, TXNRD2, TYK2, UBA2, UBAP1, UBB, UBC, UBE2E1, UBE2H, UBE2L3, UBE2R2, UBR3, UNC13D, UQCC1, UQCR11, UQCRC1, USO1, USP20, USP33, USP45, USP49, USP7, USP8, UTP4, UVRAG,
VPS13C, VPS72, VWA8, WAC, WAPL, WDR20, XKR3, XPO1, XPO6, XRCC6, XYLB, YARS1, YIF1B, YTHDF2, YWHAE, YY1AP1, ZDHHC5, ZFR, ZKSCAN1, ZNF160, ZNF282, ZNF675, ZNF777, ZNFX1, ZSWIM8

Down-regulated or lower (499):
ABCB7, ABCC5, ABCF1, ABL1, ABL2, ACACA, ACTL6A, ACTR2, ACTR3C, AFDN, AFG1L, AFTPH, AGAP3, AGFG1, AGL, AGO1, AGO2, AGPAT5, AHCYL2, AHDC1, AHNAK, AIG1, AKAP11, ANAPC10, ANK1,
ANK3, ANKRD17, ANO10, ANP32B, ANTXR2, AP1G1, AP2A1, ARHGAP11B, ARHGAP35, ARID1B, ARL15, ASF1B, ASPM, ATAD2, ATAD2B, ATF7IP, ATP13A3, ATP2B1, ATP6V0A1, B2M, BAZ1A, BAZ2B, BCAT2, BCR, BDP1,
BPTF, BRWD1, BSG, BTRC, CAPZA2, CAPZB, CASP8AP2, CASS4, CBL, CBX5, CCDC88A, CCM2, CCNY, CCT3, CCT4, CDC14A, CDC42BPA, CDC42BPB, CDC73, CDCA2, CELF1, CEMIP2, CENPE, CENPF, CEP152,
CEP192, CEP295, CEP44, CEP57L1, CHAF1A, CHST11, CKAP5, CLASP1, CLIC4, CLIP1, CLNS1A, CLSPN, CMPK1, CMTM4, CNKSR3, CNTNAP2, COA1, COG7, COPB1, CORO1B, COX6C, CPED1, CSDE1, CSNK1D, CSPP1,
CTDSPL, CTTN, CUL3, CUL4A, CYRIB, DAPK1, DCAF10, DDX10, DDX46, DLG1, DNAJC5, DNM2, DNMT1, DNPEP, DPP8, DSTYK, DYNC1I2, ECPAS, EHMT1, EIF2A, EIF3H, EIF3M, EIF4EBP1, EIF4G1, EIF5B,
ELMOD3, ELOF1, EPB41, EPM2AIP1, ETV6, EVI5, EVL, EXO1, EXOC4, EYA3, EZH2, FAM135A, FAM13B, FAM184A, FAR1, FARP2, FASTKD1, FBXW8, FCHSD2, FHIT, FRRS1, FTH1, FTL, GAB2, GALNT10,
GANAB, GART, GATAD2B, GDI2, GEMIN5, GFOD1, GLCE, GMPR, GNAQ, GNL2, GNPTAB, GPN3, GRK3, GSTP1, GTF2H1, GTF3A, GULP1, H2BC11, HBG1, HBG2, HCFC1, HDAC8, HECTD4, HELZ, HEPH,
HERC4, HIC2, HIPK2, HNRNPA3, HNRNPD, HNRNPR, HOMER1, HP1BP3, HS2ST1, HSP90AA1, HSP90AB1, HSPA4, HYCC2, ILRUN, IMMP2L, INO80D, IPO7, IPO9, ITCH, ITGB1, ITGB1BP1, ITPR1, ITPRID2, JAK1, JARID2,
JMJD1C, KANSL1, KCNK1, KCNQ5, KCTD20, KDM4C, KDM5A, KDM5B, KDM6A, KHDRBS1, KIF1B, KLHDC10, KMT2A, KPNB1, KRIT1, KTN1, LARP1, LETM1, LONP1, LRP10, LRP12, LRRC58, LRRC8B, LRRFIP2, LSM2,
MACF1, MACROH2A1, MAN2A1, MAPK6, MAPKAP1, MARCHF3, MAU2, MAZ, MCAM, MCM4, MCPH1, MCU, METAP1, MIA3, MIMS1, MKI67, MOB3B, MPP2, MRRF, MSN, MTOR, MTPN, MTR, MTREX, MTX2,
MYCBP2, MYLIP, MYO9A, MZT2A, NAA15, NAA25, NAP1L4, NCAM2, NCOA3, NCOA6, NECTIN2, NEDD4L, NPL, NQO2, NR2C2, NR2F2, NRDC, NUSAP1, NVL, OCIAD1, OGDH, OGFOD3, OLA1, OPA3, OSBPL3,
OSBPL8, P4HA1, PACSIN2, PAPSS1, PARD3, PARD6B, PAXIP1, PBRM1, PCSK7, PDCD10, PDE8A, PDS5A, PDZD8, PELI1, PHC3, PHF21A, PHF8, PI4KA, PIEZO1, PIF1, PIGG, PITX1, PKIB, PLCB1, PLCL1,
POLR1A, POLR3E, PPHLN1, PPM1E, PPP1R12A, PPP6R2, PPP6R3, PRAME, PRDM10, PRKAR2B, PRKCB, PROS1, PRPF40A, PRPSAP2, PRR14L, PSMA1, PSMA7, PSME3IP1, PTGER3, PTP4A2, PTPRJ, PTPRS, QKI, R3HDM1, RAB10,
RABGAP1L, RACK1, RAD21, RAD54L2, RAI14, RANBP1, RASSF3, RBM26, RBM41, RDH11, RELN, REV1, RFWD3, RHAG, RHOH, RNF115, RNF121, RNF157, RNF168, RNF169, ROCK2, RPL12, RPL22, RPL36, RPL37A,
RPL7L1, RPLP0, RPS15, RPS2, RPS5, RPS6KC1, RPS8, RRP7A, RTN3, RTN4, RUNX1, RYBP, SAFB, SAMSN1, SAPCD2, SATB2, SCAI, SCARB1, SEC24B, SEMA3A, SEMA3C, SEMA4B, SENP7, SEPTIN11, SET,
SFSWAP, SGMS1, SH2B3, SH3BGRL3, SH3D19, SHTN1, SIPA1L1, SKA2, SKIC3, SLC12A6, SLC1A5, SLC22A4, SLC25A16, SLC25A17, SLC25A21, SLC25A33, SLC2A1, SLC31A1, SLC38A1, SLC38A2, SLC3A2, SLMAP, SMAP2, SNX3, SNX4,
SORBS1, SPAST, SPECC1, SPPL2A, SPRED2, SRBD1, SREK1, SRGN, SRSF10, SSBP2, SSBP3, SSBP4, ST3GAL2, STAT2, STAT5A, STIP1, STRBP, STRIP2, STRN3, SUCO, SUMF1, SYNRG, SZRD1, TAF1, TAF15,
TBL1XR1, TENM1, TGFBR1, TGOLN2, TIAM2, TIMP1, TLN1, TM9SF3, TMC6, TMED5, TMEM120B, TMEM131, TMEM245, TNIK, TNPO2, TNRC18, TOPBP1, TPR, TRAM2, TRIM37, TRIM56, TRIP12, TRPC4AP, TRPM7, TTC28,
TTC3, TTC7B, TUBGCP5, TXN2, TYMS, UBAC1, UBAP2, UBE2Z, UBR4, UNC13B, UNKL, UPF3A, USP24, USP32, USP34, USP47, VARS1, VDAC2, VEGFB, VGLL4, VOPP1, VPS13B, VPS13D, VPS26C, VPS29,
WDR36, WDR62, WSB1, WWOX, XRCC5, YES1, ZBTB11, ZBTB44, ZC3H12C, ZC3HAV1, ZDHHC14, ZFPM2, ZFYVE28, ZMYND8, ZNF207, ZNF215, ZNF318, ZNF367, ZNF609, ZNF644, ZNF765, ZNF782, ZSCAN5A, ZSWIM6
